# CRCGN017_MCF10A.WT.HP_24H:N05

Organism: Homo sapiens
Source: Harmonizome dataset Carcinogenome Chemical Perturbation Carcinogenicity Signatures
Set type: small molecule perturbation
Association: gene-small molecule perturbation associations by differential expression of gene following small molecule perturbation
Measurement: gene expression by L1000 assay

3,3'-dimethylbenzidine.2hcl 32.93 um perturbation at 24 h in MCF10A.WT.HP (Carcinogenome)

Increased expression (21):
- SSBP2 (single stranded DNA binding protein 2)
- TBX2 (T-box transcription factor 2)
- FIS1 (fission, mitochondrial 1)
- ANO1 (anoctamin 1)
- COMP (cartilage oligomeric matrix protein)
- CXCL2 (C-X-C motif chemokine ligand 2)
- WASF3 (WASP family member 3)
- VAV3 (vav guanine nucleotide exchange factor 3)
- ZW10 (zw10 kinetochore protein)
- TGFBR2 (transforming growth factor beta receptor 2)
- CNRIP1 (cannabinoid receptor interacting protein 1)
- CERK (ceramide kinase)
- METRN (meteorin, glial cell differentiation regulator)
- PKN1 (protein kinase N1)
- CCL2 (C-C motif chemokine ligand 2)
- AXIN1 (axin 1)
- MMP1 (matrix metallopeptidase 1)
- PACSIN3 (protein kinase C and casein kinase substrate in neurons 3)
- TSPAN6 (tetraspanin 6)
- IL13RA1 (interleukin 13 receptor subunit alpha 1)
- GALK1 (galactokinase 1)

Decreased expression (11):
ISOC1, ITGAE, MPC2, RPIA, GDF15, FASTKD5, SCYL3, ACAA1, ADH5, COPS7A, RNF167
